# imipramine-1849

Organism: Homo sapiens
Source: Harmonizome dataset CMAP Signatures of Differentially Expressed Genes for Small Molecules
Set type: small molecule perturbation
Association: gene-small molecule associations by differential expression of gene following small molecule perturbation
Measurement: gene expression by microarray

Increased expression (100):
- CCDC71 (coiled-coil domain containing 71)
- SUGP1 (SURP and G-patch domain containing 1)
- CDC42BPA (CDC42 binding protein kinase alpha)
- ST8SIA5 (ST8 alpha-N-acetyl-neuraminide alpha-2,8-sialyltransferase 5)
- PCM1 (pericentriolar material 1)
- IQSEC1 (IQ motif and Sec7 domain ArfGEF 1)
- TRMT9B (tRNA methyltransferase 9B (putative))
- SLC22A14 (solute carrier family 22 member 14)
- OVGP1 (oviductal glycoprotein 1)
- PLD1 (phospholipase D1)
- SORT1 (sortilin 1)
- KRIT1 (KRIT1 ankyrin repeat containing)
- IQCK (IQ motif containing K)
- CHKA (choline kinase alpha)
- P2RX7 (purinergic receptor P2X 7)
- KRT8P12 (keratin 8 pseudogene 12)
- FLJ42627 (uncharacterized LOC645644)
- SCAI (suppressor of cancer cell invasion)
- CSF2RA (colony stimulating factor 2 receptor subunit alpha)
- RPAIN (RPA interacting protein)
- STMN1 (stathmin 1)
- TOB2 (transducer of ERBB2, 2)
- ADAM23 (ADAM metallopeptidase domain 23)
- HMGXB3 (HMG-box containing 3)
- RUNX1 (RUNX family transcription factor 1)
- RRBP1 (ribosome binding protein 1)
- BTBD7 (BTB domain containing 7)
- HIVEP2 (HIVEP zinc finger 2)
- AEN (apoptosis enhancing nuclease)
- SMARCA2 (SWI/SNF related BAF chromatin remodeling complex subunit ATPase 2)
- ALDH3B1 (aldehyde dehydrogenase 3 family member B1)
- ACACB (acetyl-CoA carboxylase beta)
- ADAMTS5 (ADAM metallopeptidase with thrombospondin type 1 motif 5)
- CAP2 (cyclase associated actin cytoskeleton regulatory protein 2)
- CDCP1 (CUB domain containing protein 1)
- MEAK7 (MTOR associated protein MEAK7)
- CXCL10 (C-X-C motif chemokine ligand 10)
- CFAP45 (cilia and flagella associated protein 45)
- TNK2 (tyrosine kinase non receptor 2)
- POLL (DNA polymerase lambda)
- L3MBTL1 (L3MBTL histone methyl-lysine binding protein 1)
- TGFBRAP1 (transforming growth factor beta receptor associated protein 1)
- CMAHP (cytidine monophospho-N-acetylneuraminic acid hydroxylase, pseudogene)
- PCGF2 (polycomb group ring finger 2)
- NFKBIB (NFKB inhibitor beta)
- C1orf56 (chromosome 1 open reading frame 56)
- EXOC2 (exocyst complex component 2)
- APBA3 (amyloid beta precursor protein binding family A member 3)
- ATP8B2 (ATPase phospholipid transporting 8B2)
- BOLA1 (bolA family member 1)
- GSN (gelsolin)
- RBM19 (RNA binding motif protein 19)
- MAP7 (microtubule associated protein 7)
- ERN2 (endoplasmic reticulum to nucleus signaling 2)
- AOPEP (aminopeptidase O (putative))
- HSPA4 (heat shock protein family A (Hsp70) member 4)
- ST6GALNAC4 (ST6 N-acetylgalactosaminide alpha-2,6-sialyltransferase 4)
- OTUB1 (OTU deubiquitinase, ubiquitin aldehyde binding 1)
- NIPAL2 (NIPA like domain containing 2)
- FUZ (fuzzy planar cell polarity protein)
- SMG7 (SMG7 nonsense mediated mRNA decay factor)
- APOBEC2 (apolipoprotein B mRNA editing enzyme catalytic subunit 2)
- RAB3A (RAB3A, member RAS oncogene family)
- CNPPD1 (cyclin Pas1/PHO80 domain containing 1)
- CDK3 (cyclin dependent kinase 3)
- SIDT2 (SID1 transmembrane family member 2)
- MST1 (macrophage stimulating 1)
- GAMT (guanidinoacetate N-methyltransferase)
- CSF1 (colony stimulating factor 1)
- CLCN4 (Cl-/H+ antiporter 4)
- BICD1 (BICD cargo adaptor 1)
- HLCS (holocarboxylase synthetase)
- L2HGDH (L-2-hydroxyglutarate dehydrogenase)
- UTRN (utrophin)
- PHACTR1 (phosphatase and actin regulator 1)
- USF2 (upstream transcription factor 2, c-fos interacting)
- MAGED2 (MAGE family member D2)
- NAB2 (NGFI-A binding protein 2)
- RPL35A (ribosomal protein L35a)
- RPL5 (ribosomal protein L5)
- CDR2L (cerebellar degeneration related protein 2 like)
- AIM2 (absent in melanoma 2)
- MLH3 (mutL homolog 3)
- CACTIN (cactin, spliceosome C complex subunit)
- POM121 (POM121 transmembrane nucleoporin)
- SLC4A7 (solute carrier family 4 member 7)
- DNAJA4 (DnaJ heat shock protein family (Hsp40) member A4)
- LMNA (lamin A/C)
- PKD1 (polycystin 1, transient receptor potential channel interacting)
- BIK (BCL2 interacting killer)
- SIPA1L3 (signal induced proliferation associated 1 like 3)
- RNFT1 (ring finger protein, transmembrane 1)
- KMO (kynurenine 3-monooxygenase)
- PENK (proenkephalin)
- MIIP (migration and invasion inhibitory protein)
- NT5DC3 (5'-nucleotidase domain containing 3)
- DOK3 (docking protein 3)
- FOXO4 (forkhead box O4)
- HRH1 (histamine receptor H1)
- SPR (sepiapterin reductase)

Decreased expression (98):
- TAOK1 (TAO kinase 1)
- IFNAR1 (interferon alpha and beta receptor subunit 1)
- PLA2G15 (phospholipase A2 group XV)
- MYL12A (myosin light chain 12A)
- ADGRE2 (adhesion G protein-coupled receptor E2)
- BBS10 (Bardet-Biedl syndrome 10)
- RPAP1 (RNA polymerase II associated protein 1)
- ZC3H3 (zinc finger CCCH-type containing 3)
- ZNF197 (zinc finger protein 197)
- MBTPS2 (membrane bound transcription factor peptidase, site 2)
- LRCH3 (leucine rich repeats and calponin homology domain containing 3)
- SERINC5 (serine incorporator 5)
- INPP5A (inositol polyphosphate-5-phosphatase A)
- DNAJC1 (DnaJ heat shock protein family (Hsp40) member C1)
- TUBA3C (tubulin alpha 3c)
- USB1 (U6 snRNA biogenesis phosphodiesterase 1)
- ZNF8 (zinc finger protein 8)
- RPS6KB2 (ribosomal protein S6 kinase B2)
- AGO4 (argonaute RISC component 4)
- CFAP44 (cilia and flagella associated protein 44)
- RNF122 (ring finger protein 122)
- WT1-AS (WT1 antisense RNA)
- ZNF16 (zinc finger protein 16)
- PIP4K2C (phosphatidylinositol-5-phosphate 4-kinase type 2 gamma)
- XRCC2 (X-ray repair cross complementing 2)
- KLHL21 (kelch like family member 21)
- SPAG4 (sperm associated antigen 4)
- LY6E (lymphocyte antigen 6 family member E)
- ZFYVE21 (zinc finger FYVE-type containing 21)
- FLCN (folliculin)
- LINC00597 (long independently transcribed non-coding RNA 597)
- SSBP3 (single stranded DNA binding protein 3)
- QTRT1 (queuine tRNA-ribosyltransferase catalytic subunit 1)
- RFX7 (regulatory factor X7)
- MAN2C1 (mannosidase alpha class 2C member 1)
- PIR (pirin)
- RBM41 (RNA binding motif protein 41)
- RFNG (RFNG O-fucosylpeptide 3-beta-N-acetylglucosaminyltransferase)
- ARMC7 (armadillo repeat containing 7)
- MCM3AP-AS1 (MCM3AP antisense RNA 1)
- IMPDH1 (inosine monophosphate dehydrogenase 1)
- LYPLA2P1 (LYPLA2 pseudogene 1)
- CD82 (CD82 molecule)
- KLF11 (KLF transcription factor 11)
- C22orf46P (chromosome 22 open reading frame 46, pseudogene)
- ZNF253 (zinc finger protein 253)
- FAM53B (family with sequence similarity 53 member B)
- SARS2 (seryl-tRNA synthetase 2, mitochondrial)
- IFITM2 (interferon induced transmembrane protein 2)
- XAF1 (XIAP associated factor 1)
- URGCP (upregulator of cell proliferation)
- SDHAF3 (succinate dehydrogenase complex assembly factor 3)
- CDIPT (CDP-diacylglycerol--inositol 3-phosphatidyltransferase)
- ATAD5 (ATPase family AAA domain containing 5)
- GATC (glutamyl-tRNA amidotransferase subunit C)
- SMARCB1 (SWI/SNF related BAF chromatin remodeling complex subunit B1)
- XRCC3 (X-ray repair cross complementing 3)
- SNX17 (sorting nexin 17)
- TOM1 (target of myb1 membrane trafficking protein)
- AGBL5 (AGBL carboxypeptidase 5)
- USP19 (ubiquitin specific peptidase 19)
- TYW2 (tRNA wybutosine-synthesizing protein 2)
- LDAF1 (lipid droplet assembly factor 1)
- GPR63 (G protein-coupled receptor 63)
- ITGAX (integrin subunit alpha X)
- CSF1R (colony stimulating factor 1 receptor)
- SRD5A3 (steroid 5 alpha-reductase 3)
- TTBK2 (tau tubulin kinase 2)
- BAP1 (BRCA1 associated deubiquitinase 1)
- TXLNG (taxilin gamma)
- MLLT11 (MLLT11 transcription factor 7 cofactor)
- POLR1HASP (POLR1H antisense, pseudogene)
- PYCR1 (pyrroline-5-carboxylate reductase 1)
- MCMBP (minichromosome maintenance complex binding protein)
- TRAPPC11 (trafficking protein particle complex subunit 11)
- LAX1 (lymphocyte transmembrane adaptor 1)
- ZNF10 (zinc finger protein 10)
- CINP (cyclin dependent kinase 2 interacting protein)
- DZANK1 (double zinc ribbon and ankyrin repeat domains 1)
- CRY2 (cryptochrome circadian regulator 2)
- ZBTB44 (zinc finger and BTB domain containing 44)
- MGAT4A (alpha-1,3-mannosyl-glycoprotein 4-beta-N-acetylglucosaminyltransferase A)
- POLR1G (RNA polymerase I subunit G)
- TMBIM1 (transmembrane BAX inhibitor motif containing 1)
- STXBP1 (syntaxin binding protein 1)
- AKTIP (AKT interacting protein)
- SERPINE2 (serpin family E member 2)
- ZNF675 (zinc finger protein 675)
- GIPC1 (GIPC PDZ domain containing family member 1)
- ZNF227 (zinc finger protein 227)
- ZC3H12A (zinc finger CCCH-type containing 12A)
- RAB33B (RAB33B, member RAS oncogene family)
- KIAA0319L (KIAA0319 like)
- DLST (dihydrolipoamide S-succinyltransferase)
- SURF2 (surfeit 2)
- MYNN (myoneurin)
- MINDY3 (MINDY lysine 48 deubiquitinase 3)
- DNMT3B (DNA methyltransferase 3 beta)
